Gene set: BRD-K41337261_-666_ASC_24.0_h_10.0_um
Species: Homo sapiens
Database: Harmonizome dataset LINCS L1000 CMAP Signatures of Differentially Expressed Genes for Small Molecules
Set type: small molecule perturbation
Association: gene-small molecule associations by differential expression of gene following small molecule perturbation
Measurement: gene expression by L1000 assay

Increased expression (62):
PEG10, MSH2, CYBRD1, KLK5, KRT15, SERPINA1, CRABP1, CEP15, CDC50B, AEBP1, SCGB2A2, PDE4B, ASPN, NIBAN1, SULF1, CNOT4, DST, KRT23, CAMK2N1, SCGB1D2, NEB, GABBR2, TFAP2A, PON3, STC1,
XIST, ROBO1, PDGFD, MMP12, DPYSL3, PDLIM3, ID4, CELSR2, CPA3, ALDOB, NLRP2, IGF2BP3, H2BC8, CYRIA, STON1, CD93, CADM1, FRY, CLDN8, ANXA1, PLCB1, PELI1, PDLIM5, RNF128, PAWR,
ERAP2, TCF7L2, RADX, OLFM4, MMP1, MXRA5, PBX3, AKAP13, WARS1, CD40, MYO5C, HSD17B6

Decreased expression (59):
- KDM5D (lysine demethylase 5D)
- BST2 (bone marrow stromal cell antigen 2)
- ALDOC (aldolase, fructose-bisphosphate C)
- GNAS (GNAS complex locus)
- QDPR (quinoid dihydropteridine reductase)
- GDF15 (growth differentiation factor 15)
- LPAR1 (lysophosphatidic acid receptor 1)
- CXCL14 (C-X-C motif chemokine ligand 14)
- MARCKS (myristoylated alanine rich protein kinase C substrate)
- AP1S2 (adaptor related protein complex 1 subunit sigma 2)
- SNHG32 (small nucleolar RNA host gene 32)
- EMP3 (epithelial membrane protein 3 (MAM blood group))
- SERPINE2 (serpin family E member 2)
- APOE (apolipoprotein E)
- UAP1 (UDP-N-acetylglucosamine pyrophosphorylase 1)
- P4HA1 (prolyl 4-hydroxylase subunit alpha 1)
- TP53BP2 (tumor protein p53 binding protein 2)
- UGCG (UDP-glucose ceramide glucosyltransferase)
- SLC16A3 (solute carrier family 16 member 3)
- PLOD2 (procollagen-lysine,2-oxoglutarate 5-dioxygenase 2)
- TNFRSF10B (TNF receptor superfamily member 10b)
- 1060P11.3
- VKORC1 (vitamin K epoxide reductase complex subunit 1)
- RAMP1 (receptor activity modifying protein 1)
- CYTL1 (cytokine like 1)
- FABP5 (fatty acid binding protein 5)
- CLGN (calmegin)
- ADAMTS1 (ADAM metallopeptidase with thrombospondin type 1 motif 1)
- PTGES (prostaglandin E synthase)
- DNAJC12 (DnaJ heat shock protein family (Hsp40) member C12)
- CLDN10 (claudin 10)
- MLEC (malectin)
- METRN (meteorin, glial cell differentiation regulator)
- PPIF (peptidylprolyl isomerase F)
- DUSP10 (dual specificity phosphatase 10)
- RAC2 (Rac family small GTPase 2)
- PSD3 (pleckstrin and Sec7 domain containing 3)
- KRT10 (keratin 10)
- RPS27L (ribosomal protein S27 like)
- CXCL8 (C-X-C motif chemokine ligand 8)
- EIF1AY (eukaryotic translation initiation factor 1A Y-linked)
- LPL (lipoprotein lipase)
- KCTD12 (potassium channel tetramerization domain containing 12)
- RPS5 (ribosomal protein S5)
- BIRC5 (baculoviral IAP repeat containing 5)
- MGLL (monoglyceride lipase)
- DDX3Y (DEAD-box helicase 3 Y-linked)
- FOLR1 (folate receptor alpha)
- PTX3 (pentraxin 3)
- MRPS16 (mitochondrial ribosomal protein S16)
- CST3 (cystatin C)
- GPX1 (glutathione peroxidase 1)
- LOX (lysyl oxidase)
- ACTB (actin beta)
- TSPO (translocator protein)
- TUBB (tubulin beta class I)
- ME1 (malic enzyme 1)
- SLC75A1 (solute carrier family 75 member 1)
- RPS4Y1 (ribosomal protein S4 Y-linked 1)
